Organism: Mus musculus
Source: Enrichr library TF Perturbations Followed by Expression
Set type: genes differentially expressed after knockdown, knockout, mutation or overexpression of the named gene
Resource: http://www.ncbi.nlm.nih.gov/geo/

Up-regulated or higher (198):
Abcd3 Abcg5 Acaa2 Acadl Acadvl Ace Ace2 ADH1A Aldh3a2 Aldob Anxa13 Apoa1 Aqp1 Por Arg2 Atl2 Bpnt1 Cpb1 Cd302 Cdhr5 Cdr2 Cel Cela1 Cela2a Cela3b
Cirbp Cited2 Cldn7 Clps Cpa1 Creb3l3 Ctdsp2 Ctrb1 Ctrc Ctrl Cubn Cyp27a1 Cyp4b1 Defa5 Dgat2 Dmbt1 Gpt Ech1 Eci2 Eef1a1 Eef2 Emp1 Enpep Ephx2 Eps8l3
Erbb3 Ero1a Etfb Ezr Fabp1 Fabp2 Fabp4 Fau Fbp1 Fbp2 Fbxl3 G6pc1 Gars1 Gdpd3 Glrx Glud1 Gpcpd1 Gsta1 Guca2a Guca2b H3f3b Hadha Hadhb Herpud1 Hint1
Hmgcs2 Hpgd Hsd17b11 Hsd17b4 Idh1 Inpp5b Itln1 Klf4 Krt18 Lamb3 Lap3 Lgals3 Lgals4 Mapk13 Mapk6 Mep1a Mertk Mgst1 Mmp7 Mrfap1 Ms4a10 MT2A Mttp Muc3a Myo15b
Myo1d Ndrg1 Noct P4hb Pank3 Pcbp2 Pck1 Pdk4 Pgrmc1 Phyh Pink1 Plac8 Pnlip Pnliprp1 Pnliprp2 Polr2k Ppp1cc Prap1 Prss2 PRSS3P1 Ptgr1 Pmp22 Rbm3 Reg3g Reg4
Retreg1 Retsat Rfk Rmnd5a Rnase1 Rnf128 Rpl10a Rpl11 Rpl12 Rpl13 Rpl14 Rpl18 Rpl19 Rpl21 Rpl23 Rpl26 Rpl3 Rpl35 Rpl35a Rpl36 Rpl37a Rpl39 Rpl4 Rpl41 Rpl6
Rpl7 Rpl8 Rpl9 Rplp0 Rps10 Rps11 Rps15 Rps15a Rps18 Rps2 Rps20 Rps23 Rps28 Rps29 Rps3 Rps4x Rps5 Rps7 Rps8 Sar1b Cd36 Selenop Sgk1 Slc13a2 Slc25a20
Slc25a5 Slc27a2 Slc2a2 Slc37a4 Slc47a1 Slc5a1 Slc6a8 Slc7a7 Smad4 Srebf1 Srsf5 Stard10 SULT1D1P Sycn Tff2 Tfg Tm4sf4 Tm4sf5 Tmem37 Tmigd1 Txnip Ubald2 Ucp2

Down-regulated or lower (314):
Aamdc, Abcc3, Abcg2, Abhd17a, Acp5, Acsl5, Acta2, Actb, Actg1, Actg2, Actn4, Ada, Agr2, Akr1a1, Aldh1a1, Aldoa, Anxa4, Aoc1, Apob, Apoc2, Apoc3, Arf1, Arfgef1, Arpc3, Arpc5,
Aspa, Atp5f1a, Atp5f1b, Atp5f1c, Atp5f1d, Atp5f1e, Atp5mc1, Atp5mc3, Atp5mf, Atp5mk, Atp5pb, Atp5pd, Atp5pf, Atp5po, Azin1, B2m, B4galnt2, Banf1, Bsg, Calr, Capza1, Casp6, Casp7, Cd74, Cdc42,
Cdh17, Cdk2ap2, Cdkn2b, Ceacam1, Cfl1, Cgref1, Chchd10, Chchd2, Chmp5, Chordc1, Cib1, Ckb, CKMT1A, CLCA3P, CLCA4, Cldn15, Cldn3, Clk1, Clrn3, Clta, Col3a1, Coro1b, Cox14, Cox20, Cox5a,
Cox5b, Cox6a1, Cox6b1, Cox7a2, Coxfa4, Cps1, Creld2, Crip1, Cs, Gip, Ctnna1, Ctnnb1, Ctsc, Ctsz, Cyb5a, Cyc1, Cystm1, Dad1, Ddc, Defa4, Dhrs11, Dnase1, Dstn, Dusp6, Dynll1,
Eef1g, Eif4a1, Eif4h, Eif5a, Emc2, Entpd5, Epcam, Esd, Fabp6, Fam151a, Fam3b, Fbln1, Fcgbp, Fos, Fth1, Gabarap, Gapdh, Gkn1, Gkn2, Cycs, Gnb2, Gng5, Gpd2, Gpx1, Gpx2,
Grina, Gstk1, Gstm3, Gstp1, Gstt1, H1f2, H2bc13, H2bc4, H3f3a, Hexa, Higd2a, Hkdc1, Hnrnpa2b1, Hnrnpa3, Hsbp1, Hsp90aa1, Hsp90b1, Hspa5, Hspd1, Ifi30, Ifit1, Ifitm2, Irf1, Jchain, Jpt1,
Kcne3, Kdelr1, Kdelr2, Krt19, Krt20, Krt8, Laptm4a, Lct, Ldha, Leap2, Lgals2, Lgals9, Lypd8, Manf, Maoa, MARC2, Mdh1, Mdh2, Mgst2, Micos10, Mien1, Misp, Morf4l2, Psap, Muc13,
Myl6, Myl9, Mylk, Nadk, Ndufa1, Ndufa11, Ndufa13, Ndufa3, Ndufb10, Ndufb2, Ndufb4, Ndufb5, Ndufb6, Ndufb8, Ndufb9, Ndufc1, Ndufs5, Ndufs6, Ndufs7, Ndufs8, Ndufv3, Neat1, Nedd8, Nfe2l2, Nipsnap3b,
Nts, Nutf2, Oasl2, Oat, Oaz1, Ogdh, Ost4, Parp12, Pcbp1, Pcna, Pdia3, Pepd, Pfn1, Pgam1, Pgd, Ggt1, Pgk1, Pigr, Plin3, Pnp, Pomp, Ppia, Ppp1ca, Ppp1r14d, Prdx1,
Prdx5, Prr13, Psenen, Psma3, Psmb10, Psmb4, Psmb5, Psmb7, Psmb8, Psmb9, Psme1, Psme2, Ptges3, Ptma, Ptprc, Pycard, Ran, Reg3a, Rnf181, Rnf5, Rpl13a, Rpl7a, Rplp2, Rpn1, Rps27l,
S100a10, S100g, Sacm1l, Sdcbp, Sdcbp2, Sdhb, Sec14l2, Sec23a, Sec61b, Selenof, Selenot, Serp1, Sh3bgrl3, Skp1, Slc27a4, Slc28a2, Slc34a2, Slc39a4, Slc40a1, Slc46a1, Slc51a, Smdt1, Smpdl3a, Snx3, Xdh,
Spink4, Spint2, Sptssa, Stap2, Tagln, Taldo1, Tapbp, Tff1, Tff3, Timm23, Tm6sf2, Tma7, Tmed2, Tmsb10, Tmsb4x, Tob1, Tpi1, Tpm1, Tpm4, Trim31, Tsc22d1, Tspan3, Tuba1a, Tuba1b, Tuba4a,
Ubd, Ugdh, Upp1, Uqcr11, Uqcrb, Uqcrfs1, Vamp8, Vasp, Vcp, Vil1, Ywhae, Ywhah, Zg16, Znhit1

Gene list: PPARA KO MOUSE GSE6864 CREEDSID GENE 1372
Study: GSE6864
